Gene list: LJP007 HEPG2 24H-AT7867-3.33
Species: Homo sapiens
Database: Enrichr library LINCS L1000 Chem Pert
Set type: genes differentially expressed after treatment with a drug or compound
Resource: https://clue.io/

Up-regulated or higher (36):
ALDH1A1, GJA1, HDAC6, ITGAM, FXYD3, PI3, CALML3, SERPINA1, TNFRSF25, GABRP, DDX3Y, EIF4B, GATM, TCN1, AGT, TFF3, EIF1AY, STC2, DUSP1, CRISP3, STAB1, E2F2, CALML4, PRAME, AOC1,
UGT2B28, VTN, AHCYL1, S100A2, CLU, GSTA1, RCAN1, SOX9, BBOX1, GALNT12, SORBS3

Down-regulated or lower (35):
AKAP12 ATP1B1 BTG2 CADM1 CCN1 CD52 CELF2 CSRP1 DLC1 ENPP1 FHL1 GATA3 GPNMB IER3 IFI27 IGFBP7 IGHM LUM LY96 MS4A1 MT1E MTERF3 MXRA7 MYH10 PHKA1
PLN PXDN RBPMS SCG5 SFRP4 THBS1 THBS2 TRA2A TXNDC9 UBXN4
